Organism: Homo sapiens
Source: CM4AI KOLF21J CRISPRi Gene Perturbation Atlas, Harmonizome

Up-regulated genes (260):
STT3B, OR1L6, MIER3, CALCOCO1, MEIOSIN, ARHGEF15, OR52N5, XPNPEP2, KCNK4, OSGIN1, CD72, MOS, SAP30BP, MUC22, DTX1, DIRAS3, KLRK1, POMGNT1, PITPNM3, C8orf74, TACSTD2, RPSA2, KCNA1, NRN1, CCDC85B,
CALR3, FGD2, MCM6, ERICH6B, DNASE1L2, GREB1L, THAP6, LORICRIN, TAS2R5, WFDC6, PCDH8, CTSS, CORO1C, CEP70, RYR2, KLHL6, GPR61, HBM, PAX2, NYAP2, MUC20, MIMS2, CELA3B, KLHL8, OR10H5,
TENT5C, SAMD13, MT1M, RBM24, ABRA, NOG, BNIP5, LMNTD1, LGI1, MMP1, ADAMTSL5, DIPK2A, IL26, GPR37L1, GRAP2, OR52A5, THTPA, CXCL2, S1PR4, GML, ACY3, AGXT2, CXCR5, CDSN, HBA1,
COL6A1, BTBD16, CHRNB3, DVL3, FAM81B, PCDHGB5, PCDHB10, VN1R1, TUBA4B, ADGRF1, TMEM238L, ANKRD53, TMEM89, KL, PDC, LPAR5, MTARC2, PTPN13, PCDHGA3, IL2RA, SHPRH, MRPL44, CLCF1, GASK1A, TMCO2,
MRPS27, PLAAT2, SMC2, SIRPB2, CCDC3, WFDC8, PRICKLE4, RBP3, SPDEF, EPX, CAPS, TBC1D3I, F7, CDA, LYZL1, KLHDC8B, TEKTL1, CEACAM5, ANGPTL7, ZNF492, CLEC18C, DPPA3, MYO7A, TICAM1, DNAJC22,
PPFIA1, DLK2, SLC16A6, ROPN1, MAGEB2, CST9, CYP2A6, CYRIA, CD3D, CTSE, VAC14, GOLIM4, GRIP1, KCNF1, DPP3, TNFRSF14, CIMIP2B, GCNT3, THOC3, SIM2, SAMD11, EDN3, ZNF257, TBX21, KNG1,
TAS2R42, CARD9, ZSCAN21, MGAM2, CCDC183, MCHR1, OPTN, SRMS, P2RY6, DRD2, DLL4, AKR1E2, ALG5, OR7D2, NCKAP5L, MED29, KCNA5, STAP1, BCL2L15, C1orf232, CPEB2, FZD1, ZBTB44, ARMCX5-GPRASP2, PLPP4,
RAB21, VXN, FNDC1, TTLL8, PRAP1, PRDM9, SLIT1, VAX2, EPHA3, HTR4, FAM167A, PLEKHA6, TUBB4B, RPA2, CCDC93, TACR2, P2RY10, GPR33, ATP13A5, CD300E, ASB16, GFAP, TFEC, PRG3, RGS21,
TP53I13, DMRT1, ZNF683, RGS3, SH3GLB1, OR10A4, CABP2, TEK, MS4A18, A1BG, TACC1, UXS1, DYNAP, LRRC24, CSNK2A3, MRPL52, PRSS38, FASTK, C9orf152, CCER2, METTL26, ZNF12, IFITM1, CFAP276, RTP4,
POFUT4, GALNT17, ACKR5, CLEC14A, TBPL2, VAPB, GPRC6A, FSTL4, CCDC92, ADGRA1, CEACAM4, CLEC2A, H4C14, ERVV-1, ADAM2, TYW1B, ZBTB3, CLDN16, ELMO1, NOSTRIN, NGB, GJB4, SLC22A11, SPRN, HTD2,
G6PC2, TFB1M, ADAMTSL2, IFNK, NRGN, ZCWPW2, PCDHA7, PRMT6, PTPN20, GFRA3

Silenced gene: ZNF562
